Organism: Homo sapiens
Source: Harmonizome dataset Tahoe Therapeutics Tahoe 100M Perturbation Atlas
Set type: drug perturbation
Association: gene-drug perturbation associations by differential expression of gene following drug perturbation
Measurement: gene expression by RNA-seq

Increased expression (100):
AKAP12 ITGA2 ANTXR2 ITPR1 HMGA2 SDK1 VEGFA FTH1 ARHGAP5 FN1 CDH13 NAV2 MACF1 CAMK1D MAGI2 APBB2 MTSS1 RAI14 MAP4K4 PYGL ENO1 ABTB2 STC1 KCNMA1 CD44
IGFBP3 SLC5A3 GBE1 PODXL NRP1 EEF2 GRB10 ANKRD36 MEF2A ESYT2 GPAT3 PLOD2 PRG2 DTNA MAML3 AHNAK MYH9 WLS SRRM2 HIVEP2 PLEC PSD3 KTN1 JARID2 BNIP3
IL1B ASPH IRAK2 ATP2B4 BTG1 DCBLD2 CLMP COL7A1 HPCAL1 TMCC3 VIM EEF1A1 FRMD6 NDRG1 AGAP1 BNIP3L DOCK5 ARHGAP22 GALNT18 SEPTIN9 PRSS3 RASSF8 DIP2C TNIP1 CDCP1
CAPN2 RPS3 GLCCI1 BHLHE40 LAMC1 WWC2 SLC4A7 LOXL2 FAM20C FRMD3 ANO6 MAST4 SVIL AMPD3 NAV1 WWTR1 PDGFA DAB2 RPL26 CAMSAP2 UBE2E1 SNX9 CDC42BPA ASAP1 PLAT

Decreased expression (100):
- TMSB10 (thymosin beta 10)
- NAMPT (nicotinamide phosphoribosyltransferase)
- GAPDH (glyceraldehyde-3-phosphate dehydrogenase)
- CD55 (CD55 molecule (Cromer blood group))
- RBM39 (RNA binding motif protein 39)
- PDE4D (phosphodiesterase 4D)
- FNDC3B (fibronectin type III domain containing 3B)
- HSPA5 (heat shock protein family A (Hsp70) member 5)
- CSGALNACT1 (chondroitin sulfate N-acetylgalactosaminyltransferase 1)
- DPYD (dihydropyrimidine dehydrogenase)
- NCOA7 (nuclear receptor coactivator 7)
- OSMR (oncostatin M receptor)
- KYNU (kynureninase)
- CXCL8 (C-X-C motif chemokine ligand 8)
- RBMS3 (RNA binding motif single stranded interacting protein 3)
- GPC6 (glypican 6)
- VRK2 (VRK serine/threonine kinase 2)
- USP34 (ubiquitin specific peptidase 34)
- PNPT1 (polyribonucleotide nucleotidyltransferase 1)
- LOX (lysyl oxidase)
- VCL (vinculin)
- PTMA (prothymosin alpha)
- HSP90B1 (heat shock protein 90 beta family member 1)
- EGR1 (early growth response 1)
- PTGS2 (prostaglandin-endoperoxide synthase 2)
- COXFA4L3 (cytochrome c oxidase associated subunit FA4L3)
- HIF1A (hypoxia inducible factor 1 subunit alpha)
- TNNC1 (troponin C1, slow skeletal and cardiac type)
- STAT1 (signal transducer and activator of transcription 1)
- ZMYND8 (zinc finger MYND-type containing 8)
- BASP1 (brain abundant membrane attached signal protein 1)
- PID1 (phosphotyrosine interaction domain containing 1)
- NRG1 (neuregulin 1)
- DSCAM (DS cell adhesion molecule)
- ZBTB20 (zinc finger and BTB domain containing 20)
- SLC38A1 (solute carrier family 38 member 1)
- RAB1A (RAB1A, member RAS oncogene family)
- HERC4 (HECT and RLD domain containing E3 ubiquitin protein ligase 4)
- MARCKS (myristoylated alanine rich protein kinase C substrate)
- FTL (ferritin light chain)
- ABL2 (ABL proto-oncogene 2, non-receptor tyrosine kinase)
- WSB1 (WD repeat and SOCS box containing 1)
- ELL2 (elongation factor for RNA polymerase II 2)
- SERPINE1 (serpin family E member 1)
- EDIL3 (EGF like and discoidin domains 3)
- SOD2 (superoxide dismutase 2)
- ARIH1 (ariadne RBR E3 ubiquitin protein ligase 1)
- ABCA1 (ATP binding cassette subfamily A member 1)
- DNAJC1 (DnaJ heat shock protein family (Hsp40) member C1)
- SP100 (SP100 nuclear body protein)
- MBD5 (methyl-CpG binding domain protein 5)
- KDM2A (lysine demethylase 2A)
- DDIT3 (DNA damage inducible transcript 3)
- MORF4L2 (mortality factor 4 like 2)
- NIPBL (NIPBL cohesin loading factor)
- ZCCHC7 (zinc finger CCHC-type containing 7)
- OGA (O-GlcNAcase)
- CTNND1 (catenin delta 1)
- SBF2 (SET binding factor 2)
- MBNL1 (muscleblind like splicing regulator 1)
- MX2 (MX dynamin like GTPase 2)
- SERPINE2 (serpin family E member 2)
- ETV6 (ETS variant transcription factor 6)
- PAPPA (pappalysin 1)
- IFI6 (interferon alpha inducible protein 6)
- ARID4B (AT-rich interaction domain 4B)
- GNAS (GNAS complex locus)
- DENND4A (DENN domain containing 4A)
- PARD3 (par-3 family cell polarity regulator)
- PTPN12 (protein tyrosine phosphatase non-receptor type 12)
- SPAG9 (sperm associated antigen 9)
- RICTOR (RPTOR independent companion of MTOR complex 2)
- NEDD4L (NEDD4 like E3 ubiquitin protein ligase)
- KMT2C (lysine methyltransferase 2C)
- MKLN1 (muskelin 1)
- MYC (MYC proto-oncogene, bHLH transcription factor)
- DNER (delta/notch like EGF repeat containing)
- BIRC6 (baculoviral IAP repeat containing 6)
- COG5 (component of oligomeric golgi complex 5)
- TFPI (tissue factor pathway inhibitor)
- KDM3A (lysine demethylase 3A)
- IQGAP1 (IQ motif containing GTPase activating protein 1)
- SRGAP1 (SLIT-ROBO Rho GTPase activating protein 1)
- GOLGA4 (golgin A4)
- TM4SF1 (transmembrane 4 L six family member 1)
- EXOC6B (exocyst complex component 6B)
- SOS1 (SOS Ras/Rac guanine nucleotide exchange factor 1)
- STRN3 (striatin 3)
- SCD (stearoyl-CoA desaturase)
- ANKRD17 (ankyrin repeat domain 17)
- SYAP1 (synapse associated protein 1)
- ZNF609 (zinc finger protein 609)
- WDR45B (WD repeat domain 45B)
- MON2 (MON2 regulator of endosome-to-Golgi trafficking)
- RNF24 (ring finger protein 24)
- BABAM2 (BRISC and BRCA1 A complex member 2)
- RPS21 (ribosomal protein S21)
- USP15 (ubiquitin specific peptidase 15)
- PCNX1 (pecanex 1)
- TMEM263 (transmembrane protein 263)

Gene list: Tofacitinib (citrate)_NCI-H1792
Tofacitinib (citrate) perturbation in NCI-H1792 cell line (Tahoe Therapeutics)
